Organism: Mus musculus
Source: Enrichr library Gene Perturbations from GEO
Set type: genes differentially expressed after knockdown, knockout, mutation or overexpression of the named gene
Resource: http://www.ncbi.nlm.nih.gov/geo/

Up-regulated or higher (350):
2310022B05Rik, 2410006H16Rik, 5830408B19Rik, Abracl, Ace, Ackr3, Ahnak2, Aimp2, Akr1a1, Akr1b8, Akr1c18, Aldh3a2, Amdhd2, Anapc2, Anxa3, Ap2m1, Aprt, Aqp1, Arhgdia, Arhgdib, Arl6ip5, Arpc4, Asns, Atf4, Atp5f1e,
Atp6v1f, Aurkaip1, B4galt1, Birc5, Blvrb, Bsg, Capn2, Capza1, Carhsp1, Casp4, Ccdc59, Ccl2, Ccl7, Ccl9, Ccnd1, Ccnyl1, Cct2, Cct7, Cdca4, Cdk1, Cdk4, Cdkn1a, Cdr2l, Cep85, Ch25h,
Chmp2a, Ckap4, Cks2, Clu, Cnn2, Coa3, Col4a1, Cope, Cops4, Copz2, Cox14, Cox6b2, Cox6c, Coxfa4l2, Cpt1a, Crip1, Crip2, Crispld2, Crlf1, Csf1, Csnk2b, Cst6, Cstb, Ctla2b, Ctps1,
Ctsh, Cuta, Cyb5r3, Cyba, Dad1, Dhrs1, Dap3, Dmac1, Dnpep, Dusp4, Dusp6, Ecm1, Egr2, Ehd1, Eif3i, Elob, Elobl, Elovl1, Emilin2, Eno1, Eno1b, Ereg, Ergic3, F630007L15Rik, Fam162a,
Flot1, Fmnl3, Foxg1, Fxyd5, Gapdh, Gars1, Gatad1, Gba1, Gfpt2, Glmp, Glod4, Glrx, Gm10221, Gm16374, Gm6756, Gm6793, Gm8203, Gm9790, Gnai2, Gng12, Golm1, Gorasp2, Gpr176, Gpx1, Gpx7,
Gsto1, Gzmd, Gzme, H2ac18, H2bc13, Hars1, Hcfc1r1, Hexa, Hikeshi, Hint1, Hmga1b, Hmga2, Hpse, Hsd11b1, Htra2, Dap, Icam1, Ier3, Il33, Impdh2, Inf2, Itih2, Itm2c, Jcad, Jpt1,
Kctd11, Kdelr3, Klk8, Kpna2, Krtcap2, Layn, Lcn2, Ldha, Lgals3, Litaf, LOC100504949, LOC100505293, Loxl1, Loxl3, Lrg1, Lrrc75a, Lrrc8a, Lxn, Ly6c1, Macrod1, Maff, Manf, Map2k1, Mcfd2, Mcub,
Medag, Mettl3, Mgmt, Mmp19, Mmp23, Mmp3, Mob3a, Mgat1, Mpzl1, Mrpl13, Mrpl52, Mrps21, Mrps24, Msrb1, Mt1, Myo1h, Naxd, Ndrg4, Ndufa12, Ndufa5, Ndufb4c, Ndufb6, Ndufc1, Ndufs6, Ndufv2,
Nek9, Ngf, Niban2, Nme1, Nnmt, Nr2f1, Nucb1, Nudt3, Nupr1, Oaf, Odc1, P3h3, Pafah2, Pam16, Parp3, Pcna, Pdcd5, Pea15a, Perp, Pet100, Pgam1, Pgd, Pgk1, Pgrmc2, Phgdh,
Pkm, Pla1a, Plac8, Pld3, Plin2, Ccn3, Pofut2, Pold4, Polr2l, Pomgnt1, Ppp1r14b, Ppp1r18, Prc1, Prdx2, Prdx6, Prelid1, Prelp, Prickle3, Prkcsh, Prkg2, Prl2c2, Prl3d2, Prl8a2, Psat1, Psenen,
Psmb5, Psmc4, Psmc5, Psmd6, Psmd8, Ptgr1, Ptx3, Pxdc1, Pygl, Raet1a, Reep5, Rexo2, Rnaseh2c, Rnh1, Rpl31, Rpl36, Rpl8, Rpn2, Rras2, Rrm2, S100a16, S100a4, S1pr3, Sars1, Sbsn,
Scpep1, Sdc4, Sec61g, Selenoh, Selenon, Selenow, Serpina3g, Serpina3m, Serpinb2, Serpinb6a, Serpine1, Sfxn3, Spp1, Sh3bgrl3, Shisa5, Sil1, Sipa1l2, Siva1, Slc2a1, Slc39a1, Slc39a7, Smdt1, Snrnp27, Snrpe, Snx3,
Snx7, Socs5, Sqor, Sra1, Srm, Steap1, STRA13, Sts, Surf4, Tbcd, Tfpi2, Tgm2, Thbd, Thy1, Timp1, Tinagl1, Tma7, Tmbim1, Tmed10, Tmem198b, Tmem208, Tmem256, Tmem35a, Tmem45a, Tmem50b,
Tmod1, Tnfaip1, Tnfrsf12a, Tomm6, Tpi1, Tpm2, Trappc1, Tspan4, Tspan5, Tspo, Tuba1c, Tuba4a, Tubb2a, Tubb2b, Tubb5, Tubb6, Txndc5, Ube2c, Ubl7, Ufc1, Vat1, Vps28, Washc5, Wdr83os, Xpnpep1

Down-regulated or lower (250):
1110059G10Rik, 1200015M12Rik, 1200016E24RIK, 1700091H14Rik, 2210419D22Rik, 2610005L07Rik, 2610008E11Rik, 2700079J08Rik, 3930401B19Rik, 5031426D15Rik, 5430421B17, Abca8a, Acadm, Acsl1, Actb, Adamts12, Adamts15, Adamts1, Adh1, Adipoq, Adm, Agt, Ahcyl1, AI607873, Akr1c14,
Aldh1a1, Aldh6a1, Amotl2, Anxa1, Ap3s1, Apbb2, Apod, Arxes2, B230114P17Rik, B2m, BC030336, Bicc1, C1rb, C1s1, C3, Ca3, Calr, Cat, Cav1, Cavin2, Ccdc71l, Cdc42ep3, Cdh11, Cdkn1b, Cebpa,
Celf2, Cfd, Clec2d, Clk1, Col6a1, Coxfa4, Crebrf, Cst3, Cyb5a, Dcn, Ddx5, Dek, Dennd2b, Dhrs3, Dpep1, E430024C06RIK, E430024I08Rik, Ebf1, Eef1a1, Egr1, Ehbp1, Lbp, Eif4a2, Emc2, Ero1a,
Errfi1, Exoc5, Fabp4, Fabp5, Fam120aos, Fat1, Fau, Fibin, Fmo1, Fmo2, Frmd6, Fst, Fth1, Gas1, Gja1, Gm10268, Gm10269, Gm10335, Gm12191, Gm13430, GM19558, Gm20747, Gm2710, Gm2897, Gm3373,
GM3601, Gm4076, Gm5805, Gpbp1, Gpc3, Gpc4, Gpm6b, Gsn, Gsta3, Gstm1, H1f2, H3f3b, Hadh, Hipk3, Hmgb1, Hmgb1l, Hp, Id1, Idh1, Ifi204, Ifi211, Ifngr1, Igfbp3, Igfbp4, Inmt,
Irf2bp2, Itm2b, Jund, Klf6, Lamp2, Lgals1, Lnpep, LOC100044627, LOC100503721, LOC100504128, LOC630855, Lpin1, Lpl, Luc7l3, Malat1, Man1a, Marcks, Matn2, Mfap1a, Mndal, Morf4l1, Morf4l1-ps1, Mrfap1, Ms4a4d, Mt2,
Psap, Myadm, Naca, Nampt, Ndrg2, Nedd4, Nfe2l1, Nfkbia, Nid1, Npr3, Nrp1, Ogn, Osr1, Pam, Pank3, Pdcd4, Pdk4, Penk, Pik3r1, Plaat3, Plac9, Plagl1, Plpp3, Pnpla2, Prdx1,
Ptges3, Qrich1, Rbbp4, Rbms1, Rbms3, Rdx, Retn, Rhob, Rhobtb1, Rin2, Rnase4, Rpl10, Rpl10a, Rpl11, Rpl19, Rpl22, Rpl23, Rpl23a, Rpl27a, Rpl3, Rpl31-ps12, Rpl35, Rpl36a, Rpl38, Rpl39-ps1,
Rpl6, Rpl7a, Rplp1, Rplp2, Rps12, Rps2, Rps23, Rps24, Rps27rt, Rps3a1, Rps6-ps4, Rsrp1, S100a10, S100a11, S100a6, Sat1, Scara5, Scd1, Selenop, Septin7, Serpinf1, Serping1, Sh3bgrl, Smarca2, Smim14,
Sptbn1, Srsf5, Stx16, Sult1a1, Sumo2, Tasor, Timp4, Tmbim6, Tmsb4x, Tob2, Trp53inp1, Tsc22d1, Tsc22d3, Tuba1a, Tug1, Txnip, Ubb-ps, Ubc, Uba52, Uqcrb, Vegfd, Vit, Yipf4, Ythdc1, Zranb2

Gene set: Pparg V290M dominant negative mutation mouse GSE11870 sample 1726
Study: GSE11870
